Organism: Mus musculus
Source: Enrichr library SysMyo Muscle Gene Sets
Set type: genes differentially expressed in disease samples or models against controls
Resource: http://sys-myo.rhcloud.com/

Up-regulated or higher (53):
2310065F04Rik, 5033430I15Rik, Actc1, Adamtsl5, Akap1, Alas1, Amigo1, Aqp7, Arhgef6, Asb12, Atp13a5, Atpaf1, Bdh1, Ca14, Cebpg, Chrdl2, Ckmt2, Cmc2, Coq9, Cox10, Dglucy, Dlat, Dnajb5, Dnajc28, Dusp8,
Extl1, Fndc5, Gm11451, H2bc6, Hacd1, Hspa1l, Ihh, Itgb1bp2, Lmod3, Map3k7cl, Mcrip2, Mlxipl, Mtfp1, Myl3, Ndufs1, Nrep, Padi2, Rassf3, Rbm20, Reep1, Retsat, Sel1l3, Slc25a12, Slc25a19, Stab2,
Tmem52, Tnks2, Tpm2

Gene set: MGS1219 Murine age8wk gastroc tenotomized d7 v contralateral control GSE25908
Study: GSE25908
